Set: CPC006 MCF7 24H-ski ii-40.0
Species: Homo sapiens
Database: Enrichr library LINCS L1000 Chem Pert
Set type: genes differentially expressed after treatment with a drug or compound
Resource: https://clue.io/

Up-regulated or higher (251):
KHDRBS3, REEP5, PMM2, TBC1D1, CXCR4, PMP22, KANSL1L, ASCL1, TAPBPL, ACP2, CALU, CAPZA2, ABCA1, APBB2, IGF1R, TM9SF1, ACD, COL4A3, CHN2, CASKIN2, ABCF2, RPAP1, ITGA8, FUBP1, CD47,
DNMT3L, RNF167, CCDC144A, PRPF18, CYP2W1, ALMS1, IDUA, HTR3A, ABCC5, CTNS, ATP11B, ENDOU, MAP7, FBXL12, PSPH, MRM2, APOE, GNAZ, DNAJB4, CNTN1, ITGA5, EP300, DUSP26, EFNB2, ACTG1,
IL17RB, CRBN, DCAF10, PRY, IQSEC3, ERAP1, LMO4, H2BC8, COMMD8, PPARG, ITGA4, ATXN2L, DDX18, CD209, CABP5, DPM2, BNC2, HSD17B11, HSPG2, MBNL2, CSF3R, SPAG7, CEP68, C2CD5, RNF34,
HNRNPH2, AMZ2, YME1L1, KAT8, GDI2, AMDHD2, SMC1A, CLU, ITGB1, UBQLN2, HIGD1B, PI3, ALOX5AP, IL12A, CALM3, RERE, FOXM1, C2orf68, ANXA2P1, DNM1L, TMEM258, ALG12, IPO7, CPD, CYP1A2,
CAPN10, ADAMTS7, SGF29, CREB1, BHLHE40, MAPKBP1, MAIP1, CYLD, DDX31, FERRY3, ATP6V1C1, ARHGEF3, TAFAZZIN, DYNC2LI1, NPM1, MISP, NPBWR2, CLN3, PCBD1, IFT122, CBLL1, GTPBP8, CCR9, CRYGB, MVB12B,
CPA4, ADH5, CTNNAL1, NRP2, EPN2, ALDOB, NPRL3, CEP76, LGR4, PDK3, ALDH3B1, ABAT, CHST5, CAPRIN1, ADCY9, MAGOHB, CALM1, HNF4G, ESR1, ANXA2P2, LOC389906, SLC27A3, PLCE1, COL8A2, RPA2,
MAU2, PPP2R5D, FOXF1, CARD10, PGAM1, HIGD2A, MIA2, CDH3, AQP7, TJAP1, FOXRED2, TXNRD1, ERLIN1, IGHM, ITGB1BP1, GPR107, ACP1, SYNGR3, ASMTL, ATRAID, TFEB, NOTCH2, ABR, PLS1, ZWINT,
SNCA, CFH, TIMM8A, CRYGC, C11ORF48, AHR, USP14, AMT, ITGA2, HOMER2, ARHGAP19, CDHR1, TMEM59L, CTSB, ULK2, ENSA, DICER1, CDC42EP4, COL1A1, DRD2, PROS1, XRCC6, AMACR, PKP3, FSD1,
FOXC2, CYP2E1, GATA1, CHAC1, PKLR, CGGBP1, CAPG, HADH, CCL25, DAPK1, CFAP68, PGM1, PAX4, ASRGL1, CD81, ADCYAP1, IPO9, LOC100170939, ALDH3A1, KAT7, CYP2J2, PWP1, UNC93B1, SLC25A13, B3GALT1,
ITGBL1, BTF3P11, ARID5B, DNAH6, TLCD3A, ACTL7A, TMEM106C, DTL, SYNRG, KRT5, TMEM165, INVS, ERGIC3, CELF3, JPT2, LAP3, INTS3, ARID4B, CACNA1I, ABHD6, KAZALD1, PRKAG2, AASS, EPS8, CAV2,
GCAT

Down-regulated or lower (159):
KIFBP, WASF3, GABBR1, BTN3A1, HCG4, ACKR4, FKBP14, ACTR5, PRUNE1, DYRK1B, CDK16, CD84, SATB1, BCAT1, BABAM2, FXYD3, BACH1, CENPA, CDKL5, DUSP3, APP, MYL9, HROB, SACK1E, ATP8B4,
C22orf31, OXCT1, DUSP14, PHGDH, PLEKHJ1, FLAD1, ALAD, FLJ11292, NENF, DBN1, ESRRA, TEDC2, DNAJB5, WIPF2, GPX7, EGFR, ASGR1, KRTAP9-9, EXT2, COL18A1, ADGRB3, AMD1, BFSP2, ADSS2, DYNLL1,
CETP, FGFR2, CIB2, CD86, EIF4EBP1, TIMM17B, MAPKAPK5, ANO10, ST3GAL5, DNAJC1, ADAM3A, ADAM8, ASB8, CNIH1, CHERP, GAS7, ATP6V1D, GPX1, TRAPPC6A, NIBAN1, CASK, CD7, GPR161, ABHD5, TGFB1,
GUCA2B, RETREG2, PAK4, ACTB, DR1, AAK1, CD2BP2, GTF2H4, ATF4, CPNE3, NPY, ARL1, TUBB6, RSRP1, FOLH1, APBB2, ANKRD36BP2, CES3, GML, ANXA11, IKBKE, JMJD6, ATIC, DTX3, CCT5,
ANXA2, GAP43, RAB31, HADHB, PKIG, RPS6, AMOT, TRAM2, IKBKB, DDR1, FERMT2, CLSTN1, HLA-DMA, DEGS1, ACOX1, CAPRIN1, STAT5B, COL11A2, ARL6IP4, DCAKD, CNOT4, PTPN21, ASB1, CNTLN, GRK3,
FBRS, EGFL6, MAPK9, AMH, NET1, ARHGAP25, RALB, GUCY1A2, DAXX, ADAM5, FGF18, GPRC5B, MINDY1, GTF2A1, CMA1, GNAS, ZC2HC1C, GPLD1, GFI1B, CSNK1A1, CHST3, EED, KSR1, H2AC6, CADM4,
ADCY1, NOP14-AS1, CREBBP, TOR1A, RPN1, CALML4, CNN3, CDH18, HFE
